# N-Nitrosodiethylamine-34 mg/kg in Saline-Rat-Kidney-3d

Organism: Rattus norvegicus
Source: Enrichr library DrugMatrix
Set type: genes differentially expressed in rat or human cells and tissues after a compound
Resource: https://ntp.niehs.nih.gov/drugmatrix/

Up-regulated or higher (300):
Aard, Abcb6, Abhd14a, Abhd8, Abtb2, Acaa1b, Acaa2, Acadm, Acadvl, Acsl4, Acy1, Afg3l2, Akap4, Akr7a3, Amacr, Amfr, Anapc2, Ankrd13c, Apoa1, Aqp7, Araf, Asic3, Atp1a3, Atp1b1, Atp5f1d,
Atp5pb, Baz1b, Bbs2, Bckdhb, Bdh2, Bend5, Bet1, Bkgd, Bola1, Bzw1, C1h11orf58, C5h1orf210, Calb1, Calml4, Cbr4, Ccdc126, Ccng1, Cct2, Cd302, Cdc50a, Cdhr5, Cdo1, Cela1, Ces1c, Chd1l,
Chpt1, Chrac1, Churc1, Ciao2a, Cisd1, Clpp, Cltrn, Cmbl, Cmpk1, Commd6, Comt, Cops4, Cops9, Coq7, Cox7a2l, Crym, Cstb, Cul3, Cxcl12, Cyp1a1, Cyp2e1, Dao, Dars1, Dcn, Decr1,
Dnaja2, Dnajc15, Dph3, Dpyd, Dusp11, Eci3, Eif2s2, Emc10, Emc2, Emcn, Enpep, Ephx2, Erlin1, Fam111a, Fam98a, Farsb, Fmc1, G0s2, Gadd45gip1, Gamt, Gbe1, Gchfr, Gclm, Gdi2, Ghdc,
Gldc, Gng13, Gnpnat1, Gpha2, Gprc5c, Gpx3, Grhpr, Grpel1, Gss, Gsta2, Gsta3, Gstp1, Haao, Hacl1, Hadhb, Hdac6, Hddc2, Hdip1, Hmgb1, Hnmt, Hoga1, Hspa8, Hspe1, Hypk, Ibsp,
Id3, Il33, Ilk, Ints13, Itm2c, Itpa, Ivns1abp, Jade1, Katnbl1, Kcna2, Kdelr1, Kgd4, Kiaa1191, Pnp, Kmt2b, Kti12, Lage3, Larp4b, Leng9, Lias, LOC103690178, LOC302085, Lrpap1, Lrrc42, Ltap1,
Luc7l2, Lypla1, Lyz2, Macrod1, Manf, Mcrip2, Mdh2, Mgat3, Mrpl11, Mrpl14, Mrpl17, Mrpl53, Mrpl9, Mrps23, Mrps25, Mrps5, Msrb1, Nap1l4, Nat8f3, Naxe, Ncbp1, Ndufa10l1, Ndufa5, Ndufb8, Ndufs6,
Ndufs7, Nfe2l2, Nid2, Olfml1, Pabir1, Pbld1, Pck1, Pcolce, Pdcd6ip, Perp, Pfdn1, Pfdn5, Pklr, Pnpt1, Pole4, Polr2g, Polr2i, Pop5, Ppa1, Ppp1ca, Ppp1cb, Ppp1r1a, Ppp1r1b, Prpsap2, Psma6,
Psmb4, Psmb7, Psme1, Pth2r, Ptpn7, Pttg1ip, Rab11a, Rab29, Rai14, Ran, Rangrf, Rarres2, Rbis, RGD1561181, Rhoc, Rims2, Rnls, Rpl12, Rpl23, Rpl32, Rpl35a, Rpl39, Rpl6, Rps10, Rps17,
Rps20, Rps3a, Rps5, Rps6, Rrp7a, Samm50, Sar1b, Selenop, Selenow, Serbp1, Serpini2, Sft2d1, Shisa5, Shmt2, Slc13a2, Slc17a5, Slc25a10, Slc2a5, Slc35b4, Slc6a18, Slc7a12, Slco1a1, Slk, Smad5, Smagp,
Snn, Snrnp27, Spcs3, Spon2, Srrm2, Ssb, Sstr2, Stard10, Stt3b, Sub1, Tarbp2, Tbca, Tceal9, Tff3, Timm10, Timm23, Tmbim6, Tmed2, Tmed4, Tmed7, Tmem134, Tmem223, Tmem256, Tmem50a, Tmlhe,
Tmt1a, Tnfsf12, Trap1, Trappc6a, Trir, Tspan12, Txndc12, Ubl3, Ugp2, UGT1A6, Upb1, Uqcc2, Uqcrc2, Uqcrh, Usp2, Usp5, Vps29, Vps51, Washc3, Wdr11, Wfdc2, Wls, Yrdc, Ythdf3, Zfp746

Down-regulated or lower (300):
HIAT1, Tnfrsf12a, Nrep, Napa, Osgin1, Fos, Cryz, Ppp2cb, Defb1, Acox1, Anp32e, Slc6a8, Rnf130, Pacc1, Tspan3, Gclc, Nit1, Gnb1, Hsd11b2, Ephx1, Rbm8a, Txn1, Tcp1, Nupr1, Cnpy4,
Mxd4, Tln2, Ethe1, Smpd1, Bckdk, Fth1, Dstn, Pcbp1, Mrps35, Mpc1, Minpp1, Bex3, Gatm, Rab6a, Tagln, Bmal1, Ybx3, Cggbp1, Glb1, Slc22a1, Tsc22d1, Stmn1, Pgk1, Med20, Tsen34,
Grn, Dhtkd1, S100a4, Bri3, Dram2, Fads1, Odc1, Cxxc5, Hopx, Ddc, Cib1, Btf3, Hbs1l, Uso1, Sdcbp, Tubb4b, Folr1, Xylb, Ptpn11, Cdh1, Pcca, Psat1, Acsm2, Mtarc2, Anapc5,
Pnrc1, Ugdh, Atp6v1a, Plcg1, Manbal, Btg2, Rbbp7, Egf, Mob4, Podxl, Sdhb, Lamp1, Slc22a2, Cops6, Adss2, Fxyd2, Wdr1, Ap2m1, Slc22a12, Rpsa, Psph, Pdcd2, Eif4g2, Slc25a30, Vamp2,
Snw1, Dusp7, Calm2, Rack1, Mrpl41, Tmem14c, Kank1, Bsg, Rpl10, Dpys, Ppp2r1b, LOC690109, Ddit4l, Slc37a4, Dusp3, Ndrg1, Jagn1, Abhd17c, Gadd45a, Pgap6, Atf3, Rin2, Popdc2, Atp2b1, Srsf5,
Oxa1l, Klk1b3, Cox7b, Akr1a1, Spp1, Sft2d2, Atp5po, Tpcn1, Pgam1, Bag3, Plpp3, Tardbp, Slc29a3, Glul, Tln1, Gc, Slc16a1, Phpt1, Lama1, Zfp469, Tacr1, Ndufb10, Cfl1, Gstt3, Fam120a,
Rpl29, Tollip, Ip6k1, Pccb, Mal2, Wdr83os, Canx, Cox5a, Notch2, Tprg1l, Emd, Flna, Trak1, Slc4a4, Ahcy, Dpp4, Wdr13, G6pc1, Coa5, Cryab, Eif5, Tpt1, Adora3, Copb2, Zeb1,
Anxa5, Rnf10, Pkp2, Ybx1, Ndufb5, Acta2, Mrpl15, Secisbp2l, Rab17, Timm8a1, Hmga2, Tmem183a, Abi3bp, Ezr, Plac8, Gars1, Vdac2, Hipk1, Rap1gap, Slc3a1, Atp6ap2, H1f0, Tubb5, Uty, Mrfap1,
Sparc, Hao2, Msmo1, Fbxw5, Hnrnpf, Pecr, Anpep, Prph, Htra1, Plau, Sptbn1, Acyp1, Atp5mc3, Rhcg, Nlgn2, Epcam, Arl8b, Sumo3, Eif4e, Vdac3, Stard7, Spp2, Ggh, C13h1orf115, Rtl8a,
Ctsl, Tgm2, Glod5, Lrp2, Etnk1, Atp5mc2, Eln, Cbs, Cnot2, Stat3, Wbp2, Cdc42, Ldhal1, Slc25a3, Aadat, Picalm, Igsf11, Wsb2, Atp5f1c, Fbp1, Fahd2a, Phb2, Cdv3l1, Pah, Snx5,
Ywhah, Ren, Rps11, Smndc1, Mgst1, Uap1l1, Cd74, Hk1, Anxa1, Pkig, Atrnl1, Hmgn1, Nme2, Trim35, Slc12a2, Ivd, PTHR1, Alas2, Ldhb, Irf2bpl, Casr, Igfbp5, Maf, Akr1b1, Dio1,
Ccdc47, Zfp36l1, Myh9, Sorbs1, Efr3a, Gpn1, Ctbp1, Park7, Cox18, Trim28, Dpp7, Eef2, Hspa5, Prodh2, Rraga, Hrg, Acss2, Pts, Cycs, Taldo1, Apcs, Ltbp4, Mfn2, Ppfibp1, Ctsh
